Organism: Homo sapiens
Source: Harmonizome dataset LINCS L1000 CMAP Chemical Perturbation Consensus Signatures
Set type: small molecule perturbation
Association: gene-small molecule associations by differential expression of gene following small molecule perturbation
Measurement: gene expression by L1000 assay

Increased expression (313):
GSTM2, CEBPA, GSTM1, NF2, ENTPD6, PIWIL2, RHBDD3, POLG, CSPG5, NOC4L, LEP, CHIT1, PLIN1, TMPRSS2, KIF1C, COX5A, CSK, POM121, LIMK1, CRYBB2, DDRGK1, CAPN5, ZNF696, IDUA, HNF1B,
MEGF8, MYBPC3, PYGB, RNF31, PHF7, NOP14-AS1, JPT1, P2RX3, OXCT2, SFPQ, SMG7, AQP7, SMG5, TRABD, DYRK1B, CTNND2, EEF1D, R3HCC1, NFIB, ADIPOQ, GCAT, IFNAR2, ATP13A2, AGAP2, ZBTB16,
CHAF1A, FURIN, UNC119B, CHPF2, NUDT18, ACTMAP, KRI1, PRSS50, OSBPL7, KLHDC8A, MT1X, IMPDH2, LRCH4, SLC6A11, MAZ, LOXL1, ZMAT5, HKDC1, TRIP10, TRAPPC14, ZSCAN2, TNXB, GAS2L1, MBD3, GTF2F1,
LRP3, WSCD1, CBX6, AP5S1, PES1, DHCR24, WDR62, SGPL1, ECE1, EXD3, PTPRS, JAM2, TAOK2, PCDHA10, GFER, SHC3, SFXN1, IL3RA, POU3F2, KRT3, DZIP1, BOP1, PYY2, MPST, ANKFY1,
HDHD3, LPCAT3, NRG2, AOC3, TTC19, PRR7, KCTD17, SLC35C1, NKX2-5, PARD6A, TRMT61A, CC2D1A, ZNF358, CASZ1, LIMD2, CARM1, ZNF107, CRHR1, VPS37B, PLA2G2D, ARHGEF18, KCNQ4, SLC26A1, SLC19A1, RFX2,
CLPP, ZFP36L1, BORCS6, SEMA6A, PPP6R2, THOC5, NTN3, RPL36, TOM1L2, ERI3, PPP2R2D, ADGRB1, XAB2, HNRNPAB, SSTR5, LSR, SPATA2L, MSI1, PTDSS2, IGSF9B, TTLL3, DDX11, SEMA6B, ZC3H3, PTH1R,
GDPD3, TERT, MAPK1IP1L, NLGN3, AEN, PLCH2, CELA2B, PCDHGB4, TLX2, CIDEC, SEMA3G, GATA4, SEMA6C, EEF1AKMT2, BATF3, SLC52A2, PRMT2IP, PCDH9, ARID5A, TOMM40, RPGRIP1, POU2F2, CLIP2, DHRS2, MICALL1,
FANCA, SLC7A1, NR6A1, BMP3, TST, COMMD4, ADAMTSL2, IRGQ, AP1B1, ELAVL1, SYNGR3, GRK1, ITPKA, VRTN, AP5Z1, MALL, NSMF, FUT3, PNPLA2, FBXL8, ACAD10, GATD3, PEX16, FDXR, PLPPR3,
CNNM3, SBF1, GEMIN4, SH3GL1, PML, TUSC2, USP5, PCDH1, VAV1, BARX2, CFAP410, POMT2, ZNF79, RNF2, PPP1R1A, PAFAH1B3, SWAP70, MTG1, APOL2, MTMR9, OSGIN1, SPECC1L, RHOG, IRF5, HNF1A,
CDT1, ACADS, ABCF3, RGS6, SFRP5, MMP2, EBI3, SOBP, WDR6, FADS1, VAX2, ENDOG, BRPF1, TMED3, PELP1, ASCC2, ACACA, ARHGAP4, TP53TG5, GP1BB, FAM168B, GMEB1, LRFN3, OPLAH, TONSL,
PYY, PSKH1, TRMT9B, BLTP2, ADGRL3, SEC61G, EHD4, BICRA, PCIF1, SAP30L-AS1, PMEPA1, VCX2, SLC25A10, PRELP, CITED1, PRDM8, ZNF446, KIF16B, NOP56, CELA2A, GRTP1, CHSY1, AATF, DMRT1, ERCC2,
MRPL28, USP19, PIP5K1A, VPS13D, NECAB3, CBARP, NDRG1, BCL7A, TTLL5, PITX3, GOLPH3, NFKBIB, PGLS, DNAJB12, FKBP5, P2RY2, GRIK4, R3HDM4, TESC, ETFB, ADISSP, CLDN9, RRAS2, DDX4, EIF3G,
CTRL, FADS3, NTRK3, APEH, CNN2, SNRPB, ZNF205, AANAT, PNMA3, BCAS3, CTNNB1, HROB, SHH

Decreased expression (216):
HSP90B2P, STK25, ITGB5, NDUFA10, SEPTIN2, KLF8, CBR1, HSPA1A, MTO1, CLEC2B, HOXA2, SERPINI1, NFE2L3, TBC1D19, HFE, FOXF1, PIGK, TFAP2A, TOM1L1, ADGRA2, DUSP11, TTN, IFNA7, STAM, LGR5,
CD69, MRPS22, GMCL1, MAP3K7, NCK1, STX1A, KCNH2, PSG9, NUP42, NMBR, NECAP2, CHMP2A, DUSP6, UTP25, SLC35A1, MYL4, DYNC1LI1, PDS5A, TUBB1, CTAGE9, IDI2-AS1, CXCL8, CYP2B6, POT1, GABRA4,
PPWD1, RFC4, TNFAIP8, BST1, CHST1, RTF2, RIOK2, DSP, ATP2C1, CEL, SCP2, SRD5A1, PTPRC, FLOT1, SPRY1, RAB11A, CLEC1B, ST18, MANEA, GLYR1, CXCL10, PRUNE2, MRPL44, OTC, C1GALT1C1,
OR7A5, MTX2, LARP4, NMRK1, MPL, FASTKD2, MYLIP, DNAJC24, SERPINB2, IFNA4, PIK3R4, CEACAM6, SEMA3A, ERLIN2, PDE4C, IFT46, ISL1, ANKRD55, MED17, CHMP3, RSRP1, FBXW10B, NIPSNAP3B, ACTC1, MCM2,
HHIPL2, EGLN1, FGL2, RPP40, HPF1, WDR33, PCDH7, ITGB3BP, GTF2E2, SMPX, PJA1, STAU2, SCFD1, LDB2, EZH2, TBC1D12, RPAP3, TMPO, PARP8, ADD3, UBE2A, NECAP1, BTF3P11, LECT2, RPL34,
IL21, APTX, PELO, PITX2, ADCYAP1, CD46, SLC2A9, ATP5IF1, MEFV, MNDA, PPP4R2, MELK, N4BP1, RIC3, CD34, TBXT, VPS45, ARMCX2, KHDC4, TGDS, KIN, TM6SF1, FBXL4, SCGB1D2, IFNA16,
EVI2A, TRPA1, CDC5L, DR1, MOSPD2, MYOZ1, SMARCA1, TRMT61B, SEC22A, RGS4, BRIX1, SLC5A5, ZNF835, ARPC2, MYOZ2, LINC00115, KERA, MS4A2, ZNF695, TIMP3, FN3KRP, JCHAIN, PTGS1, OR10H3, C1orf105,
KLHDC10, RNF114, MORC3, TTPA, SORBS2, IQCB1, KLHL41, SYF2, PIBF1, RTP4, ARG1, GYPB, KDM5D, ABCB4, LANCL1, MMADHC, ADAMTS12, SERPINE2, SCGB1D1, HDAC2, ITGB1, ATF6, TRMT11, ABCB11, C8A,
SKIC3, ST6GALNAC5, BTN3A3, UTP18, RNF34, ERCC6L, AHR, TFPI, KRT38, MSH3, OR12D3, BTN2A1, PICALM, CCL20, GSAP, CASQ2

Gene list: BRD-K62294866
